Silenced gene: SENP3
Species: Homo sapiens
Database: CM4AI KOLF21J CRISPRi Gene Perturbation Atlas, Harmonizome

Up-regulated genes (212):
ABCA12, ABCC11, ABHD15, ACOX2, ACSL5, ACSL6, ADRA1D, AGR2, AIRE, ALDH3B1, ALX4, ANKRD62, APOBEC3A, AQP7, ARMC5, ARMCX5-GPRASP2, ARSH, ASB2, ASGR2, ASPA, ASTL, ATP6AP1, B4GALNT1, BANF2, BARX1,
BCAP31, BCKDHA, BSX, BTBD19, C10orf67, C11orf24, C1orf141, C4orf50, CAMK2A, CAPN14, CAPS, CAPSL, CCDC121, CCDC175, CCNB3, CCNI2, CD70, CDCP2, CELF3, CEP170B, CFAP299, CIMAP2, CLDN2, CLEC6A, CLK1,
CMKLR1, COL1A2, COMT, COPZ2, CREB3L3, CSNK1G1, CX3CR1, CYP2C9, CYP2E1, DDX54, DIO1, DMBX1, DNAJC21, DNAJC30, DUOX2, E2F7, EFCAB12, EPPIN, ERMN, EYA4, FAM209A, FBXO15, FDXR, FERMT1, FETUB,
FGF10, FGF4, FGR, FNDC1, FNDC8, FOXF1, FUT2, GAPVD1, GLYAT, GNLY, GOLGA6C, GOSR1, GPR107, GPR12, GPR146, GPR61, GPX5, H2AC1, H2BC1, H3-7, HAS1, HMGA2, HSPG2, HTD2, HTR4,
IAPP, IFIT1B, IFITM5, IL19, IL1R1, INSL6, KCND3, KCNE2, KCNF1, KLF4, KRTAP5-11, LAMA1, LCP2, LMO1, LMX1A, LRRC15, LRRN4, MAFF, MAS1, MIA, MMP17, MPL, MUCL3, NDUFB9, NPFF,
NRXN1, NT5C1A, NTNG2, NUTM2D, NWD2, NXPE1, OR2A12, OTOP2, PAAF1, PABPC1L2B, PAPOLB, PAX4, PDCD1, PDCD1LG2, PGBDF, PGM2L1, PLA2G4E, PLIN1, PNMA8C, PNPLA1, PPP1R14A, PPP1R3G, PPP2R3A, PPY, PRB1,
PRF1, PRG4, PRR29, PTGDR2, PTGER2, RIMBP3C, RIPPLY2, RUFY1, S100G, SDR42E2, SERPINA10, SF3B6, SGCG, SHISA8, SI, SIX6, SLC12A9, SLC39A5, SLX1A, SMC4, SMTNL2, SNAP23, SPACA4, SPMIP10, SPMIP9,
SPX, SQOR, STAP1, STARD6, SULT1B1, SUPT20HL2, SYNDIG1L, TBC1D26, TBCE, TBX1, TDRD6, TEKT1, TFF2, THBS4, TLDC2, TLE5, TMC2, TMIE, TOPAZ1, TPSB2, TREH, TRIM17, TRIM50, TTC16, TTLL10,
UBE2Z, UNC13C, VAV1, VSX2, VTA1, WDR38, WDR45, ZIC4, ZNF177, ZNF397, ZNF483, ZNF575
